Set: LJP006 HT29 24H-QL-X-138-10
Species: Homo sapiens
Database: Enrichr library LINCS L1000 Chem Pert
Set type: genes differentially expressed after treatment with a drug or compound
Resource: https://clue.io/

Up-regulated or higher (46):
CD24 PPBP NR3C1 CD55 ABCC5 GLS WASHC4 PRKAR1A FGG ABCC3 KRT19 ZMAT3 HBB NEDD9 IARS2 ANPEP PLPP3 ALCAM CD9 POLE2 SCCPDH ZNF217 LGALS3 CANX MFAP5
BID CYP1B1 GATA3 CCN2 HSPA6 EAPP IRS2 PLK2 GSN CCN1 KLHL9 H1-2 ADAMTS5 ZFP36L1 RAB4A KRT7 MYO5C TGIF1 LXN H2BC12L NEDD4L

Down-regulated or lower (40):
ADGRL2, ALDH1A1, AOC1, ARMCX6, BMP6, C7, CCDC86, CDC25A, COTL1, CSRP1, CXCL9, CYCS, EDNRB, EIF5A, ELOVL5, FSCN1, GGCT, GZMK, HSPB8, IGF2BP3, KRT23, LPL, MAOA, NAT1, NDRG2,
PDHX, PHGDH, PMM2, PSAT1, RAB31, SCD, SCGB1D2, SCGB2A1, SCGB2A2, SERPINB9, SGCB, SLCO1B3, SNRPA1, TBC1D4, THAP11
